GSE195786 0 V 2 CISPLATIN MOUSE
Mus musculus, Enrichr library RummaGEO DrugPerturbations 2025

Study: GSE195786
Set type: genes differentially expressed after treatment with a drug or compound
Resource: https://rummageo.com/

Up-regulated or higher (407):
Hoxb1, Grik3, Prune2, Dnm1, Usp26, Stmn2, Cacna1b, Tafa2, KIAA0408, Gpr85, Cdk15, Elavl4, Grin1, Tmem131l, Cfap77, Crisp1, Ntm, Akap6, Vtn, Ca3, Gabra2, Cacng4, Foxg1, Neurod2, Tmem170,
Hdgfl1, Scrt1, Dusp23, Chkb, Cage1, St18, Sofu1, Kirrel2, Igsf11, Onecut1, Or6a2, Slc6a1, Cenpl, Mdk, Stmn3, B4galnt4, Eif4ebp3, Etv4, Olfml2a, Boll, Sgip1, Eva1c, Crybb2, Prtn3, Sh3bp2,
Abcc8, Wt1, Otud6a, Ccna1, ZNF444, Vstm2b, Ttc9b, Ephb6, Kdm6a, Dppa2, Plekho1, Sv2c, Elavl2, Grm5, Rorb, Igsf21, Scn3a, Fam50b, Tfap2d, Sp8, Sptbn4, Pax6, Psrc1, Adgrg2, Slc30a10,
Arid3c, Runx1t1, Dkk1, Col9a2, Gpr26, Tnfaip6, Tnnt2, Tmem145, Slc38a6, Olfm4, Cdh20, Enkd1, Nrg3, Ccdc184, Map3k12, Unc5d, Dct, Cntnap2, Actl6b, Sez6, Chrng, Adra2b, Ncan, Bcl11a, Rrad,
Nrxn3, Septin14, Tulp1, Aipl1, Frmpd3, Acta1, Serpinc1, Arpp21, Tbata, Flnc, Shc2, Prkcb, Rbp4, Gdf1, Eef1b2, Hpcal4, Gabbr2, Ttyh2, Arid2, Kndc1, Cnga3, Grm2, Krt84, Enox1, Fam204a,
Trarg1, Prmt8, Nusap1, Ptprn, Lipc, Arl6ip4, Cyp2u1, Slc22a3, Gria1, Mtus1, Lingo1, Olfm2, Slitrk1, Srek1, Ociad2, Grin2a, Frrs1l, Ccdc63, Lhx2, Brinp1, Kcnc4, Dipk1c, Cfi, Lrrc7, Gdap1,
Drgx, Prdm9, Nova2, Cd44, Adgrb3, Tnip3, Basp1, Iqcb1, Epha5, Jph4, Nfkbie, Dlx5, Pthlh, Gap43, Tmsb10, Usp50, Dlg4, Kel, Elfn2, Prr15, Spmap2, Ctxn1, Olig2, Nmur2, Mt3,
Hyal3, Camkv, Tceal3, Grip2, Cabp1, Caln1, Rgs20, Gdpd2, Chga, Mag, Fndc5, Actc1, Zfp804a, Gabrb1, Nfia, Mmp24, Eef1a2, Ggt7, Unc79, Trim54, Apbb1ip, Klhl31, Stmn4, Lrtm1, Pou2f2,
Nfam1, Myt1l, Eno2, Fgf23, Duox2, DEFB115, Thg1l, Ptchd4, Fbxo41, Foxa2, Lhx5, Clstn3, Tcfl5, EIF2S3, Ptpn5, Srpk1, Sox10, Fn1, Camta1, Mc1r, Foxp2, Bche, Entpd7, Tbr1, Lgals3bp,
Sobp, Nlgn1, Dpysl2, Myh1, Hhex, Ctcfl, Zdbf2, Pabpn1, Trnp1, Xrcc3, Neurl1a, Hsdl1, Pou3f2, Cnksr2, H2az1, Habp2, Borcs7, Bloc1s2, Rnf222, Fam161a, Lmtk3, Glb1l, Rasd1, Fez1, Rims3,
Sox9, Slc26a3, Ntrk3, Scn8a, Adgrb2, Rbfox3, Rps19, Nlrc4, Sptlc2, Ptprt, Nup58, Gal3st3, Sez6l2, Tnfrsf14, Marchf11, Brsk1, Kcnn4, Adgrb1, Sox11, Hap1, Hcls1, Itga7, Ryr1, Cnih2, Bmerb1,
Slc2a6, Lrrc2, Ankub1, Isl1, Sox8, Eya4, DEFB116, Nova1, Tubb3, Cacng2, Creb5, Oaz3, Klhl32, Tespa1, Snap25, Lpcat4, Tlx3, Kcna2, Prr7, Ap3b2, Ubash3a, Pianp, Clgn, Cdk5r1, Syn1,
Rpl13a, Guca2a, Oxt, Sirt6, Ddn, Faim2, Prkg2, Cpa6, Mettl3, Pax3, Camk2b, Mc5r, Ky, Or4k5, Slc35d1, Lrrc4c, Slitrk2, Trpv6, Fam229a, Omg, Stx1a, Card11, Rab33a, Pate1, Grin2b,
Rps17, Csmd2, Npas3, Anks1b, Prdm8, Rpl10l, Map3k19, Luc7l3, Nrxn1, Ccdc148, Ryr3, Nkx6-2, Mrpl32, Pcsk1n, S100b, Il23a, Apbb3, Hc, Il31ra, Galnt17, Ccdc116, Cit, Sox2, Actn2, Shank1,
Bcas1, Gpr83, Gpr37, Pde6a, Myrf, Syce1, Zfp536, Asphd1, Frmd5, Opcml, Sfpq, Aard, Dnase1l3, Htra4, Lrrc4b, Rimbp2, Ppfia2, Crtam, Trpv5, C5ar2, Rims4, Dapl1, Lrrc39, Crym, Ces5a,
Cars2, Pabpc4l, Ccdc78, Tsga13, Cntn3, Cyp19a1, Psma5, Onecut2, Bex2, Tm4sf4, Pcdhgc4, Kctd16, Slc17a2, Or4d5, Zic2, Kif21b, Npffr1, Dnah1, Pwwp2a, Pld5, Plp1, Cenpv, Gpr22, Nkx2-2, Klhl33,
Atp1a3, Pnck, Lsamp, Nkx3-1, Adam23, Tafa1, Celf4

Down-regulated or lower (382):
Or52r1, Drosha, Podxl, Lrrc3, Cpped1, Pnma8b, Tbc1d9, Vwa8, Mrrf, Mertk, Ctnna1, Vps26a, Foxc2, Gpatch2l, Rerg, Cyp2e1, Jam2, Prkca, Myo6, Rb1, Rab11fip1, Arhgef26, Bcar3, Reck, R3hdm2,
Acss2, Tasor2, Sacm1l, Rgl1, Ccser2, Anxa5, Usp8, Sh3pxd2a, Glb1l2, Metap2, Pdlim5, Cyfip1, Lmcd1, Zan, Rarb, Extl2, Nr3c1, Rdh10, Pskh1, Apoh, Cemip, Fat1, Cdx4, Hsd17b12, Sel1l,
Srl, Ubqln2, Gga2, Dnttip2, Tmem132c, Med23, Rmdn3, Rab7, Traf6, Sh2b3, Serpinf2, Ccdc54, Ttc27, Ptprn2, Vps53, Pja2, Fasn, Ltn1, Flrt2, Itfg1, Nol8, Stx7, B3gnt9, Kifbp, Ackr2,
Btla, Focad, Aldh4a1, Pgk1, Peli2, Scube1, Lrba, Pacrg, Slc9d1, Rbl2, Amotl1, Vps8, Pigq, Kifap3, Pip5k1c, Plrg1, Prom2, Gna14, Amfr, Iqgap2, Fam110b, Sox30, Impa1, Trappc8, Zfand2a,
Heatr1, Dram2, St3gal1, Slc67a2, Col23a1, Arsa, P4hb, Fmo5, Mlh3, Poc1b, Tex2, Mtmr9, Immp2l, Spag9, Sash1, Ston1, Pphln1, Ccdc15, Ate1, Gnptab, Exoc4, Nutf2, Tbc1d16, Ccpg1, Slc26a2,
Emilin2, Tns1, Lrpprc, Krr1, Abat, Nhlrc4, Ism1, Manea, Adrb3, Osbpl8, Lims1, Sugct, Ap3m2, Hacd4, Crocc, Septin11, Spata6l, Layn, Kcnip3, Rbsn, Plxdc2, Bicra, Hspa5, Echdc1, Mamld1,
Trappc11, Bicral, Ttll1, Stt3a, Ttl, Pls3, Ap3d1, Dlg1, Abca2, Dock4, Gdf7, 6430548M08Rik, Pdxk, Cyp4b1, Gnl3l, Cfh, Grhl1, Clec11a, Plekha6, Nr3c2, Nkd1, Zfp326, Lypd6, Tmem143, Sucnr1,
Sec24d, Mapk3, Mr1, Pogk, Enpp5, Ptdss1, Golga5, Vps35, Hsp90aa1, Washc5, Ntn1, Reps2, Peg10, Tspyl1, Coa5, Pacs2, Tom1l2, Wscd1, Mapre2, Pcolce2, Lasp1, Mgll, Stbd1, Fhit, Ranbp2,
Foxk1, Arhgap39, Tm2d2, Slc5a8, Ciao1, Pdha1, Prmt3, Abcg2, Iscu, Epha2, Sanbr, Shisa7, Cept1, Camkmt, Pja1, Ids, Nin, Cand1, Cdkn1c, Fam120c, Adam12, Fam107b, Cog5, Rfk, Hgf,
Rab27b, Ppp1r16b, Trpa1, Notum, Wnt11, Pofut1, Ankrd13a, Rab11fip2, Cenpn, Crnkl1, Zfp703, Sec31a, Mmut, Pcyox1, Lrp11, Mapk8ip1, Prkar1a, Ptger1, Rapgef5, Slc38a10, Pitrm1, Hmcn1, Mfn2, Edn3, Arhgap31,
Dnajc14, Marveld1, Lzts1, Gypc, Cct8, Igf1, Tnpo3, Mip, Atp7b, Pdzd2, Nap1l4, Lamp1, Btrc, Map9, Bclaf3, Caprin1, Wwox, Srpra, Prkcz, Clec16a, Cyria, Snx30, Ehd3, Cdh11, Epg5,
Appl1, Vps41, Ephx2, Hadh, Ttc8, Prrx1, Nrp1, Secisbp2l, Avpr2, Ppp2r5e, Arsb, Cxcl12, Zc3h13, Dynll2, Atp6v0d1, Eml1, Azgp1, Lmf1, Pigg, Tollip, Siae, Glb1l3, Mgat5, Alas2, Msantd4,
Pard3, Zmiz2, Adam22, Ubr1, Hibch, Hivep1, Aplp2, Polq, Mtrex, Mgat2, Htatsf1, Tecr, Ltbp4, Trappc9, Acsm3, Gata2, Galnt2, Mtrf1, Tpp2, Kif20b, Slc35a4, Lrrn4cl, Smu1, ZNF438, Cog2,
Aldh6a1, Cnst, Isca1, Scin, Spidr, Uggt1, Dpyd, Iffo2, Heph, Psen1, Parvb, Chpf, Txndc16, Myo10, Fkbp9, Cd180, Exoc3, Unkl, Aqp3, Isoc1, Fto, Cped1, Tmem94, Pcdha10, Praf2,
Npr3, Lonp2, Mllt3, Odc1, Timp2, Thra, Saraf, Col12a1, Tes, Brca1, Chm, Sik2, Cct6a, Sptlc1, Gng12, Il1rap, Tecpr1, Mipep, Mylk, Mrc1, Pcnx4, Iqub, Rassf3, Zfpm1, Ipo9,
Slc7a13, C1qtnf7, Ccdc91, Rnf14, Igll1, Cltc, Klhdc1
